Organism: Homo sapiens
Source: Enrichr library LINCS L1000 Chem Pert Consensus Sigs
Set type: genes differentially expressed after treatment with a drug or compound
Resource: https://maayanlab.cloud/sigcom-lincs/#/Download

Up-regulated or higher (242):
NAV2, TBC1D8, IFI44, PRC1, SPARCL1, PLAAT4, TRIM14, FZD10, THY1, EXOSC9, CXCL11, DDX60, TTLL1, GAL, ME2, BTG3, NCOA1, NTRK2, CCNA2, PRKCB, TDO2, TCAF1, TNC, COCH, FHL1,
CD300A, GBP1, BCL2A1, BIRC3, LOX, PTGER4, DKK1, WEE1, RAB33A, CCL20, ALDH1A3, LSM3, NR4A3, GMPR, PBK, BBOX1, CXCL3, STC1, IFI6, CLIC2, OARD1, CRIP1, SCN3A, FOSB, MEIS2,
ANO1, PDE2A, DTL, CENPF, KIFC1, IL1RN, CTSS, CD200, CCNF, TBC1D31, CLDN8, SNX11, PEBP1, ADD3, FANCI, SCGB2A2, TMEM106C, TMEM45A, FBXO11, RRS1, ISG15, SLC5A6, SLA, LRRFIP1, CXCL8,
CA2, ZWINT, PODXL, RBP1, SLC16A1, EXOSC4, PDZK1IP1, TOX, SLC25A24, TIMP3, UCHL1, IL13RA2, ASAP2, FABP7, BMP7, AZGP1, LMO2, GNAI3, MRPS16, DHTKD1, RTP4, RGS10, CXCL13, KLF4, MCTS1,
PFKP, CEACAM1, IL2RG, TYMS, TMEM158, PCOLCE2, ARMCX1, SLC22A4, DYRK3, ZNF586, SLC39A14, PLXDC1, CDHR1, HNMT, RCAN1, RRM1, PLK2, ZEB1, NUSAP1, NNAT, DRC9, SYT11, NDFIP1, GALNT6, LAMP3,
ADM, TSPAN4, SOX9, PEG10, S100A7, IGSF3, LCP2, GREB1, IL6ST, LMO4, CADM1, PDPK1, KLK11, ROBO1, GCH1, IVNS1ABP, CLGN, SCUBE2, RRM2, SPRED2, IFIH1, BEX3, PDE4B, AMMECR1, IFIT1,
ITPR1, TMSB15A, EIF1AY, MAOB, FLG, RGS1, ITGA6, DACH1, LSM5, ATIC, PI3, LY96, PCLAF, RNF167, HMGB2, RNASET2, EFHD1, CNN3, PDP1, KLK7, IL7R, IDO1, AIM2, DEFB1, CXADR,
TMOD1, ANXA3, P2RY14, ODC1, TMC5, DENND5A, IGFBP5, GPM6B, SPTAN1, MELK, TCEAL9, CYB561, UBE2C, FOLR1, CA12, BCL2, MAFF, IQGAP2, PSRC1, PRKAR2B, NVL, ALDH1A2, NAAA, TNIK, ECI2,
ARHGEF3, GPR88, IGF2BP3, NAA15, KIFAP3, FSD1, RAD23B, APOBEC3B, GIMAP6, IFI44L, CALML5, SMYD2, TNFAIP3, CCL4, RFC5, LGALS2, ZNF91, CXCL2, SUCLG2, SERHL2, ALDH7A1, MX1, TARBP1, MAD2L1, PIP,
GTF2H5, SLC26A3, MMP12, MARCKS, ADAMTS5, ANXA6, GPC3, GUCY1A1, CLTB, OAS2, CHI3L2, MFSD12, NLRP2, HERC5, BMP4, CXCL10, MMD

Down-regulated or lower (244):
GPR87, GOLGA8H, CEACAM5, LCN2, LTBP2, DHRS2, CTSZ, PPARG, GOLGA8A, VAMP1, MOXD1, PTPRD, HMGB3, MBOAT7, CILP, COQ8A, CYP1B1, GSTT1, COL14A1, SQSTM1, SNCA, PTK2B, XYLT1, TMEM47, MNAT1,
NLGN4X, FGFR3, ANKRD10, METRN, COMP, PTPRE, CTSE, DENND3, PLS3, CHAC1, ELN, HAMP, RAB25, COL16A1, CEBPA, ELOVL1, SLC34A2, ME1, FBXO2, NKX2-1, VAT1, VPREB3, MAOA, MMP10, NYNRIN,
NPC2, HGF, MYH11, SPR, MYH10, THBS2, AMIGO2, S100A11, LIPG, CDH19, SCNN1A, CYB5A, ATP1A2, MTUS1, CD9, ADIRF, RABAC1, MRPS30, TPSB2, AKR1B1, ABHD4, DLK1, HSPA1A, KRT19, AHNAK2,
SSBP2, VASP, CTSG, NPEPL1, TPSAB1, ENAH, TENT4A, CEACAM6, FXYD5, SHB, SPINK1, LAT2, SRPX, TPD52L1, COL5A2, MECOM, SPP1, NNMT, CLEC11A, CALCA, S100P, GRB14, C7, NR0B1, HOPX,
CALR, GPX2, SC5D, ACSL1, FLRT3, HMOX1, UPP1, HLA-DQB1, ADGRG2, VPREB1, HOMER3, MT1H, ELANE, IGLL1, NPC1, GCLM, FN1, ARHGDIB, SQLE, SFTPC, TIMP1, XPOT, PTGIS, TM6SF1, MFAP2,
FOXD1, SPART, MAGED1, UPK1B, REXO2, SMC1A, NXN, EFR3A, CYP4B1, SMAD7, CYBA, OSMR, HS3ST2, SCGB1A1, SFTPB, PRKD1, LACTB2, S100A12, ALDH1B1, S100A2, CAMP, SLC12A7, MYO1D, CMAS, TSPAN13,
COMT, NPIPB3, MT1F, CYP1A2, ETNK1, TES, TSPAN8, NPY1R, GPRC5A, CCND2, DHCR7, GULP1, TRH, DMTF1, CFH, KRT7, PEG3, IPO13, SEL1L3, PLAC8, KRT8, EPHX1, BGN, GOLT1B, YIF1A,
ASS1, POU2AF1, KRT18, BLNK, HHEX, CLPX, TXNIP, ADGRG6, ITM2A, CPD, BMP6, PVALB, PPP1R3C, AKR1C3, SERPINF1, CLDN1, CHN2, RGS16, SLC17A7, BTG2, TCN1, ADA, ASNS, PPIC, RAB11FIP2,
ADCY9, INHBA, SLC75A1, MT1E, INTS13, SECISBP2L, AEBP1, PLEKHM1, P2RX1, INSIG1, STK26, PSCA, SLC38A6, NID2, P3H1, SLC39A8, ALDH1A1, SFTPD, ABCA8, DTX4, FGFR1, GPRC5C, AKR1C1, TXNRD1, NAP1L2,
KCNMB4, ALOX5, CYP1A1, AZU1, SCPEP1, NOTCH1, OLFM4, IRS1, CTSD, AKR1C2, HOXC6, RHOBTB3, BPGM, PPL, FOXO1, PLS1, CLDN10, TRAPPC6A, GCLC

Set: Oleoylethanolamide
